Gene set: CPC006 HCC515 24H-auranofin-10.0
Species: Homo sapiens
Database: Enrichr library LINCS L1000 Chem Pert
Set type: genes differentially expressed after treatment with a drug or compound
Resource: https://clue.io/

Up-regulated or higher (97):
AAGAB, AASS, ABI2, ACD, ADARB1, AGRN, AK2, ALG8, APOE, ARHGAP33, ARHGEF3, ARIH1, ARL6IP1, ATP11A, ATP5MJ, ATP6V0A1, BCLAF1, BSPRY, CAPN10, CAST, CCL25, CCND1, CCND2, CDC40, CEP104,
CEP72, CST8, CYP1A2, DDX31, DICER1, DMWD, DOCK6, DVL1, ECPAS, EDA, EPHX2, FOXC2, HEMK1, HIGD1B, HIGD2A, HLF, HNF4G, HNRNPA3, HNRNPH2, HSP90B1, HSPA1L, HTR5A, ICOS, IER3, IGHM,
INF2, INVS, IRS4, ITGA10, IVD, JAK3, JPT2, JUN, KERA, KIF18B, KRT31, LAMB4, LAP3, MAP2K2, MEIS3P1, MPP3, MTCL2, MTMR7, NBR1, NCR3, NEUROG3, NFATC3, NOX4, NPR1, NPRL3,
NR0B1, NR0B2, NREP, OAT, OR10H2, PPP6R1, PRKAG2, PRPF18, PTK2B, RAB2A, REEP5, RHOV, SH3BP5, SUV39H1, TAF4, TBC1D1, TGFB2, UTP14A, VAMP4, VASP, ZNF512B, ZRSR2

Down-regulated or lower (135):
GNPAT, AP3S2, TLE1, IARS2, ELAVL1, CHL1, ZC2HC1C, ABHD2, TSPAN3, IL1B, RXYLT1, ADO, FBXO11, CLN3, SMNDC1, H2BC5, NPEPL1, ATP5MJ, BLOC1S1, ADAM3A, GMIP, CNOT4, GFPT1, CAPRIN1, ACO2,
FBXW7, CDKN2AIP, SUGCT, ATF6, EVA1B, BTN3A1, ABHD5, ADAM5, JADE2, RPN1, DSP, DEGS1, ABCD1, IQGAP1, FGFR2, YJU2, LSR, ARSB, PIK3R4, HAND2, CAPNS1, CES3, GABRA4, SATB1, ARID5B,
CRYZ, ACAT1, BEND5, GNAT1, CASP10, CNTLN, CACNA1I, FUBP1, ASB1, GLRX, CPNE6, AGPAT1, EGFR, CDKL5, WASF3, GPATCH3, ATXN7L1, CSN1S1, GNL3L, HROB, RRN3, SGF29, FLOT1, TIMM17B, TP53BP1,
CSGALNACT2, CCDC121, OXCT1, COPB2, EPHA3, AMACR, SPAG7, HESX1, ADCY1, AKR1C1, STAT5B, BACE2, ACTB, AKTIP, ELK4, H2AC8, CCN2, CALCB, ERG, CPNE1, ELMO1, ARTN, DHRS7B, ADGRB3, CHD3,
STX4, BABAM2, CD47, CDC16, AOAH, GPR25, ETF1, KDSR, CMKLR1, MVB12B, C2CD2, PRKACA, FERMT2, GPLD1, GDPD5, CENPS, CYFIP2, DUSP3, KHDC4, GRAMD1C, HK3, CCDC33, FOXO4, CLINT1, NGRN,
RETREG2, GABRA5, DEK, GPAA1, DAXX, GDNF, CNIH1, CNTNAP1, CCL18, BHLHE40
